# FOXA1 OE HUMAN GSE49153 CREEDSID GENE 171 DOWN

Organism: Homo sapiens
Source: ChEA3 benchmark signatures
Content: genes that go down after a single transcription factor is knocked out, knocked down or overexpressed (GEO study)

Genes (287):
CTSW, NUDCD1, CAMK2N1, MIR141, FAS, GCSAM, NLRX1, LBP, TRAPPC6A, SERTAD4BP, ENO1-AS1, QTGAL, SECTM1, MIR670, FHAD1, VCY, CXCL3, SPDYE6, NLRP8, H4C3, MIR192, OR6Y1, OXR1, SAP30, PNPT1,
HSD17B7, SHROOM4, MILIP, ITCH-IT1, MIR625, TMBIM1, METTL6, GAGE8, SNORD91A, MIR26A1, LPO, MTTP, BCRP3, ITPK1-AS1, CSF2RB, MIR95, WDR54, GNRHR, AQP7, DPEP2, TLR4, SNORD41, M1AP, BLZF1, PCDHB15,
PCAT4, ECSIT, TTC36, FCAR, USE1, PRF1, LIN52, GZMB, TTTY16, MAGT1, SPINK1, USP49, MIR26A2, BMAL2, DIO3, MIR526A2, ASH1L, GPR22, NDST4, PELI3, SPANXN1, OVOL3, CLPSL2, PPP5C, EPX,
EIF2AK4, DQX1, STX19, OR10H1, BOLA2B, MIR323A, MBD4, SLC14A1, NT5C1A, HACD4, ZNF486, RND1, FPR1, SLC67A2, INIP, JAM2, CSN2, LATS2, ROBO3, ASB10, LRATD1, OR56B4, PPA2, CDC26, SSTR2,
PLEKHO1, CCDC144NL, ITIH2, SNAPC1, PSKH2, SNORD15B, DAZ1, FAM223B, OR6C75, ZNF786, ARHGAP10, EDN2, LCA5L, TNFSF15, TRIM72, IL27RA, ASCL2, ZNF557, SUB1, INPP5A, IL1RAPL1, GAGE12E, TNNT1, ZNF431, LOX,
WDR5B, DEFB123, ZNF738, TTTY4, ALAD, SIDT1, HAUS2, SNORD78, MIR148A, OR4P4, MCMDC2, DUSP19, B3GALT2, SNORA60, LINC01413, OR8B12, NDFIP1, CYB5R2, ZPBP, FOXI3, RAB39A, TGIF2LX, MIR374B, ZNF385D, SPEF1,
SERP2, ZNF658B, IL18, LY6G6C, OR6N1, FBXL4, LRRC37BP1, PSG9, CLTC, DDIT3, SMTNL1, MIR1207, SAMD8, GABRA2, DNM1P35, BTF3P11, RBP1, CDH11, MET, GLT8D2, CYRIA, TFF2, SYT12, SMURF2, SNORA50A,
PROP1, CHRNA5, IRX6, MIR507, HRH4, NDNF, RETREG3, CCBE1, THAP8, HTR2A, MIR548F1, TPTEP1, MIR373, DDX51, BMS1P1, TOB2P1, AOC4P, RAMP2-AS1, SRRM4, ARL4D, TMPRSS11F, SPICE1, HLX, PAFAH2, MIR128-1,
RGS2, ALPP, CLDN4, AIP, LRRFIP1, SLC7A4, HOXA6, OR8B8, GTF2A1L, PSMC4, BSPRY, MIR580, GALNT3, KRTAP4-3, OR10C1, KRTAP19-7, MIR1281, ST18, ARHGEF26, THAP7, PRR34, RPL23A, CCDC88A, MIR1302-8, OR2H2,
PSORS1C1, LMOD3, UBALD2, KCNK16, MT1F, HOXC8, APLNR, PFDN2, RPL23AP7, PPP1R2C, S100P, MIR297, VTRNA1-2, H2BC10, KRTAP22-2, OR2T33, GDPD1, MIR221, DLEU1, EXOSC5, RBMXL3, CALR3, GIP, HLA-DMA, MBOAT2,
PRXL2A, PGRMC2, ATG10, SNORA77, FKBP6, MIMS1, GRID1-AS1, DYNLL2, PRAC2, FKBP14, SLC51A, NAV3, SLC71A3P, HBG1, DENR, PPIEL, NRDE2, CORO1A, MIR371A, RFLNA, GOLGA6L6, RASA2, LY96, B3GNT6, ITIH6,
ZNF581, TMEM17, GJB4, ZNF674, CIMIP2B, BRD3OS, GABRR1, TDRD1, SPNS3, NHERF4, ABHD16B, LGI4
